6-bromoindirubin-3'-oxime
Homo sapiens, DSigDB

Evidence: expression signature from Connectivity Map microarrays

Down in MCF7 cells (4):
ACTB, ENO1, HBP1, RET

Up in MCF7 cells (7):
ALDH1A3, CYP1A1, CYP1B1, DLX2, ST3GAL1, TIPARP, VIPR1

Down in PC3 cells (3):
- ENO1 (enolase 1)
- EIF5A (eukaryotic translation initiation factor 5A)
- CCN2 (cellular communication network factor 2)

Up in PC3 cells (2):
- CYP1A1 (cytochrome P450 family 1 subfamily A member 1)
- CYP1B1 (cytochrome P450 family 1 subfamily B member 1)
